Organism: Homo sapiens
Source: Enrichr library MCF7 Perturbations from GEO
Set type: genes differentially expressed in MCF7 cells after a perturbation
Resource: http://www.ncbi.nlm.nih.gov/geo/

Up-regulated or higher (323):
ABCG4, ABHD17B, ABTB3, ACTA2, ADIRF, AEN, AHNAK2, AK1, AKR1B10, ALDH3A1, ANK1, ANKRA2, APOBEC3H, AQP3, ASPG, ASPHD2, ATP2B2, BACE1, BBS7, BEX4, BIK, BTG2, C11orf96, CABYR, CACNA1G,
CALML5, CALR3, CARNS1, CATSPERQ, CCDC136, CCDC3, CCK, CCM2L, CCNP, CDC42EP3, CDH16, CDIP1, CDKN1A, CDKN1C, CDNF, CELA3B, CELF3, CFAP74, CFAP96, CGB3, CHRNA3, CHST6, CITED4, CLCA2, CLEC3A,
COL2A1, CPEB4, CRH, CROT, CST6, CTSL, CXADR, CXADRP3, CYP2S1, DEFB1, DHRS3, DISP2, DKK1, DLK2, DNAI3, DOCK9-DT, DPYSL4, DRAXIN, DSCAML1, DUSP13B, EDN2, EFCAB10, EI24, ELL2, EMX1,
EOMES, EPHA2, EPHX1, ERAP2, ERO1B, ESPNL, ETV7, F8, FAM25A, FAM78A, FAM90A1, FAS, FBXO22, FBXO32, FBXO44, FDXR, FETUB, FGF18, FGFR3, FLJ45248, FLT3LG, FOS, FOSL1, FOXJ1, FRMPD2,
FSCN1, FXYD3, GABRD, GADD45A, GAST, GATA1, GDF15, GGTA1P, GH1, GLIPR2, GLS2, GM2A, GPR155, GPR87, GRHL3, GRIN2C, H19, H2AC19, H2AC25, H2AC7, H2BC21, H3C14, HDC, HES2, HOXC13-AS,
HSD17B7, HSD17B7P2, HSPA12B, HSPA4L, HTRA4, HUS1B, ICAM2, IGFBP7, IKBIP, IL4I1, INKA1, INKA2, INPP1, INPP5D, INSYN2A, ISCU, ISG15, ISM1, ISYNA1, ITGA1, JSRP1, KANK3, KCNB1, KCNG3, KIAA1210,
KLK12, KRT15, LACC1, LAMP3, LCAT, LCE1F, LCE2A, LCE3B, LDLRAD1, LGALS7, LGALS7B, LIMK2, LINC00324, LOC100505909, LOC101927770, LOC646626, LOC646976, LOC727916, LOC728690, LRATD1, LRRC37A11P, LTBP2, LY6D, MAF, MAFB,
MAGEC2, MAK, MARCHF8, MCC, MDM2, MED14OS, MERTK, MIMS2, MIR22HG, MOSPD1, MSX1, MXD4, MYO1A, NACC2, NANOS1, NAT8, NAT8B, NEFH, NEURL1B, NGFR, NINJ1, NODAL, NOTCH1, NPPC, NPTX1,
NTN4, NUDT9P1, OGFRL1, OSTM1, P3H2, PADI1, PADI3, PANK1, PAQR5, PCBP4, PDE4A, PDE4C, PDE6C, PGF, PHLDA2, PLAU, PLCL2, PLK3, PML, PNPLA3, PODNL1, POLH, POU3F1, PPP1R14C, PRICKLE2,
PRKY, PSTPIP2, PTGER1, PURPL, PVALB, QRICH2, RAB37, RALGDS, RAP2B, RASL11A, RASSF2, RASSF4, RBPMS-AS1, RBPMS2, RGMA, RGS16, RGS20, RIMS3, RNF157-AS1, RNF19B, ROPN1L, RPS27L, RRM2B, RTL5, S100A8,
S100A9, S100P, SACK1F, SAT1, SERAC1, SERPINF1, SERTAD1, SESN1, SFN, SHC4, SLC12A4, SLC30A1, SLC47A1, SLC52A1, SLC60A1, SLC6A10P, SLC6A19, SLC6A8, SLC7A8, SLIRP-OT1, SMAD5-AS1, SMARCA1, SMIM10L2A, SMIM10L2B, SNAI3,
SPATA18, SPINK2, STEAP4, STOM, SYNM, TAP1, TCERG1L, TCF7, TESC, TEX14, TIGAR, TINCR, TLCD1, TLR5, TMBIM1, TMEM217, TMEM37, TMEM40, TMEM52, TMPRSS4, TNFRSF10A, TNFRSF10B, TNFRSF10C, TNFRSF14, TNFSF10,
TP53I3, TP53INP1, TP53INP2, TREM2, TRIAP1, TSGA10, TYMSOS, UBASH3B, UNC5B-AS1, UPK2, USP30-AS1, VWCE, WFIKKN1, WNT4, XG, ZG16, ZMAT3, ZNF385A, ZNF423, ZNF469, ZNF473CR, ZNF488, ZNF750

Down-regulated or lower (277):
AARD, AARS1, ACACB, ACSM3, ADM2, ADORA1, AFAP1L2, ALDH1L2, ANGPT1, ANKRD22, ANKRD34A, ANKRD36BP2, ANKRD44, ARHGEF2, ASNS, ASPM, ATF4, AURKB, BEST1, BLM, BMP5, BOP1, BORA, BUB1, BUB1B,
C17orf75, C1QTNF3, C2CD4C, C5, CALHM2, CASP4, CBS, CCNA2, CCNB3, CCNF, CDC20, CDCA7, CDH18, CENPE, CENPF, CENPI, CEP55, CEP57L1, CHAC1, CHEK1, CIT, CKAP2L, CMSS1, CNIH3, COLGALT2,
CRAT, CRYBA2, CTH, CTSZ, CYP4F29P, CYP4X1, DEPDC1, DHODH, DLGAP5, DMBX1, DNAAF4, DOCK1, DTL, EBLN2, EFNB3, ENPP5, EXTL2, F7, FAM133A, FAM229B, FAR2P1, FBXO4, FBXO5, FIRRE, FLJ36840,
FTCDNL1, FUT3, FUT5, GAS2L3, GBP2, GEMIN2, GFI1, GPX8, GRAMD1C, GRPR, GSTA2, GSTA5, HCG4, HCG9, HJURP, HMMR, HNRNPD, HOXC8, HSD17B11, HSH2D, IARS1, IFRD1, IFT140, IFT172, IFT56,
IFTAP, IL17RE, IL20RB, IL37, INCENP, INHBE, JADE1, JAKMIP3, JDP2, KBTBD11, KCNJ8, KCNK5, KCNQ1, KCNQ1OT1, KIAA0485, KIF11, KIF12, KIF14, KIF15, KIF18A, KIF18B, KIF20A, KIF23, KIF2C, KIF4A,
KLHL35, KRTAP4-11, LINC00342, LINC00659, LIX1L, LMNB1, LMO1, LOC100130417, LOC100272216, LOC100289230, LOC100505915, LOC100506699, LOC101060157, LOC101926935, LOC101927746, LOC102724631, LOC142937, LOC644656, LOC650293, LOC727820, MAB21L4, MAG, MALAT1, MAOB, MARS1,
MATK, MBOAT1, MCM2, MCM3, MCM6, MCM7, MEIS1, MID1, MIR29B2CHG, MIR924HG, MIRLET7BHG, MMEL1, MNS1, MPHOSPH9, MST1R, MT1A, MT1B, MT1F, MT1G, MT1H, MT1L, MT1X, MT2A, MTHFD1, MUC1,
MX2, MYH3, NAP1L2, NCAPG, NCAPH, NCF2, NDC80, NHLRC4, NIBAN1, NME7, NMU, NOS1AP, NPR3, NUF2, OAS1, PACSIN1, PAICS, PBK, PCDHB16, PCDHB4, PCDHB8, PCK2, PFAS, PHF19, PHF21B,
PHGDH, PIF1, PIMREG, PLAAT2, PLAC1, PLEKHG4, PLEKHH2, PLK1, POLQ, POTEC, POTED, PPFIA4, PRC1, PRSS16, PSAT1, PSRC1, PTBP2, PWWP3B, PYCR1, RAD51-AS1, RAET1E, RDH12, RDH16, RERG, RFC4,
RHBDL2, RHOH, RNF183, RTEL1, RUMY4, SAGE1, SASS6, SFXN3, SKA1, SKP2, SLC23A1, SLC25A12, SLC25A21-AS1, SLC43A1, SLC7A1, SLC7A11, SLCO2A1, SLITRK6, SMG1P5, SPDYE5, STMND1, SYCE2, TARS2, TBC1D19, TERT,
TFPI, TGFB1I1, TMT1A, TMT1B, TNFRSF10D, TNS2, TPX2, TROAP, TRPV2, TSEN15, TTC5, TTK, TUBAL3, TUBB, TUBE1, UMODL1, USP32P2, VILL, VLDLR-AS1, WDR76, WIPF3, YARS1, ZBED3, ZGRF1, ZMYND10,
ZNRF2P1, ZSCAN12

Gene set: doxorubicin GSE50650 mcf7:360
Study: GSE50650
